Gene list: CPC018 HEPG2 6H-sirolimus-10.0
Species: Homo sapiens
Database: Enrichr library LINCS L1000 Chem Pert
Set type: genes differentially expressed after treatment with a drug or compound
Resource: https://clue.io/

Up-regulated or higher (69):
- ZNF83 (zinc finger protein 83)
- CCND2 (cyclin D2)
- ST3GAL6 (ST3 beta-galactoside alpha-2,3-sialyltransferase 6)
- APIP (APAF1 interacting protein)
- DTL (denticleless E3 ubiquitin protein ligase adapter)
- ACAA2 (acetyl-CoA acyltransferase 2)
- ICAM2 (intercellular adhesion molecule 2)
- ITGB3 (integrin subunit beta 3)
- ITGB5 (integrin subunit beta 5)
- ADRA1A (adrenoceptor alpha 1A)
- DPM2 (dolichyl-phosphate mannosyltransferase subunit 2, regulatory)
- PTK2B (protein tyrosine kinase 2 beta)
- ATF4 (activating transcription factor 4)
- PMP22 (peripheral myelin protein 22)
- RARB (retinoic acid receptor beta)
- KCNF1 (potassium voltage-gated channel modifier subfamily F member 1)
- AMOT (angiomotin)
- KLHL20 (kelch like family member 20)
- ZNF821 (zinc finger protein 821)
- SLC35A3 (solute carrier family 35 member A3)
- PRG4 (proteoglycan 4)
- IGHM (immunoglobulin heavy constant mu)
- ZKSCAN4 (zinc finger with KRAB and SCAN domains 4)
- IFNGR1 (interferon gamma receptor 1)
- DNAH3 (dynein axonemal heavy chain 3)
- CD7 (CD7 molecule)
- MARS1 (methionyl-tRNA synthetase 1)
- DNTTIP2 (deoxynucleotidyltransferase terminal interacting protein 2)
- APOA1 (apolipoprotein A1)
- EMILIN1 (elastin microfibril interfacer 1)
- ATP5PO (ATP synthase peripheral stalk subunit OSCP)
- AAK1 (AP2 associated kinase 1)
- ITGA2B (integrin subunit alpha 2b)
- NEU2 (neuraminidase 2)
- ELF5 (E74 like ETS transcription factor 5)
- NR2F6 (nuclear receptor subfamily 2 group F member 6)
- FAM234B (family with sequence similarity 234 member B)
- PKP3 (plakophilin 3)
- CFH (complement factor H)
- TNFRSF11B (TNF receptor superfamily member 11b)
- ADCYAP1 (adenylate cyclase activating polypeptide 1)
- EIF4B (eukaryotic translation initiation factor 4B)
- FBXW10B (F-box and WD repeat domain containing 10B)
- ASAP2 (ArfGAP with SH3 domain, ankyrin repeat and PH domain 2)
- HSPH1 (heat shock protein family H (Hsp110) member 1)
- CLEC16A (C-type lectin domain containing 16A)
- NPBWR2 (neuropeptides B and W receptor 2)
- LOXL1 (lysyl oxidase like 1)
- ITGB6 (integrin subunit beta 6)
- BRD3OS (BRD3 opposite strand)
- CEP104 (centrosomal protein 104)
- HDC (histidine decarboxylase)
- APOE (apolipoprotein E)
- B9D2 (B9 domain containing 2)
- MLNR (motilin receptor)
- IL16 (interleukin 16)
- MFNG (MFNG O-fucosylpeptide 3-beta-N-acetylglucosaminyltransferase)
- MELK (maternal embryonic leucine zipper kinase)
- EPS8 (EGFR pathway substrate 8, signaling adaptor)
- PATJ (PATJ crumbs cell polarity complex component)
- HSPA1L (heat shock protein family A (Hsp70) member 1 like)
- ARFGEF1 (ARF guanine nucleotide exchange factor 1)
- BAZ2A (bromodomain adjacent to zinc finger domain 2A)
- C5 (complement C5)
- PSTPIP2 (proline-serine-threonine phosphatase interacting protein 2)
- EPHB2 (EPH receptor B2)
- ERVMER34-1 (endogenous retrovirus group MER34 member 1, envelope)
- S100A13 (S100 calcium binding protein A13)
- TGFBR2 (transforming growth factor beta receptor 2)

Down-regulated or lower (35):
CASP2, OR10J1, ABCG1, CBFA2T2, ADGRE5, DSN1, PTPN18, CHI3L1, GATA3, TMEM109, NHLRC2, KIAA0319L, AADAC, EIF4EBP1, ECPAS, MAP4K5, CRIPT, DDR1, APOC2, P4HTM, TBC1D31, SMYD3, COMMD4, MTCL1, DPY19L1,
ASPH, NRTN, NRSN2, DPYSL4, CNOT6, CDH6, CACNB1, CD8B, SPEN, ADAMTS8
